# CPC005 MCF7 6H-metergoline-10.0

Organism: Homo sapiens
Source: Enrichr library LINCS L1000 Chem Pert
Set type: genes differentially expressed after treatment with a drug or compound
Resource: https://clue.io/

Up-regulated or higher (28):
- ADH5 (alcohol dehydrogenase 5 (class III), chi polypeptide)
- ARHGAP28 (Rho GTPase activating protein 28)
- ARHGAP33 (Rho GTPase activating protein 33)
- ART1 (ADP-ribosyltransferase 1)
- ATXN10 (ataxin 10)
- BATF (basic leucine zipper ATF-like transcription factor)
- CA12 (carbonic anhydrase 12)
- CACYBP (calcyclin binding protein)
- CBFA2T2 (CBFA2/RUNX1 partner transcriptional co-repressor 2)
- CDC20 (cell division cycle 20)
- CIZ1 (CDKN1A interacting zinc finger protein 1)
- CLCNKB (chloride voltage-gated channel Kb)
- CLEC16A (C-type lectin domain containing 16A)
- CLTA (clathrin light chain A)
- DEFB1 (defensin beta 1)
- DLGAP4 (DLG associated protein 4)
- DSG2 (desmoglein 2)
- ENDOU (endonuclease, poly(U) specific)
- EP400 (E1A binding protein p400)
- HEBP1 (heme binding protein 1)
- HLF (HLF transcription factor, PAR bZIP family member)
- HLTF (helicase like transcription factor)
- KDM5B (lysine demethylase 5B)
- NAXD (NAD(P)HX dehydratase)
- NOTCH1 (notch receptor 1)
- NTRK2 (neurotrophic receptor tyrosine kinase 2)
- OXA1L (OXA1L mitochondrial inner membrane insertase)
- TIMELESS (timeless circadian regulator)

Down-regulated or lower (6):
FHL1, RPL18, SIKE1, PKLR, REEP4, IL6ST
